Gene list: CPC020 VCAP 6H-danazol-10.0
Species: Homo sapiens
Database: Enrichr library LINCS L1000 Chem Pert
Set type: genes differentially expressed after treatment with a drug or compound
Resource: https://clue.io/

Up-regulated or higher (78):
ABCC6, ABL1, ACSBG1, AMDHD2, ANGPT2, APMAP, ARHGAP28, ARID5B, ARPC2, ASPN, ATF7IP, ATG9A, BACE2, BAG4, BBX, C5, C6orf47, CA12, CALM1, CAMK2B, CAV1, CCDC144A, CCHCR1, CD74, CD84,
CD8B, CDK10, CENPM, CFH, COPE, CORIN, CPS1, CREB3L1, CREBBP, CRYGC, DAG1, DDB2, DDIT4, DEGS1, DSG2, ECEL1, ESR1, EZH1, FMO5, FRZB, FZD1, GATA4, GNAQ, GPR161, GPR65,
GSTZ1, GYPA, HEATR1, HEXA, HLA-DRA, HLA-F-AS1, ICAM1, IFNA2, IGFBP1, IL21R, KBTBD2, KCNQ1, MNAT1, NAXD, NCK2, PAK6, PLS1, PPARG, PSMD9, PTK2B, PUDP, SORBS3, SOX4, TRAPPC6A, UTP25,
ZNF586, ZWILCH, ZWINT

Down-regulated or lower (60):
ACOX1 AKT1 ANXA2P3 AP1S1 APOOL ARF1 ARIH1 ATP2A3 ATP8B2 ATXN10 BABAM1 BEX4 C6orf62 CACNA1G CADM3 CAPZB CD47 CDKN2D CUL9 ECPAS EPS8L2 ERVMER34-1 FANCI FKBP4 GPM6B
HLA-DRA HNRNPL IFT122 ITGBL1 KERA KIAA0319L KIAA0509 KIF22 KRTAP2-4 LHX1 MARF1 MTERF3 MVB12B NALF2 NPAS2 NR2E3 PMS2P5 PPWD1 PRR14 PTPRO PVR RB1 RBM6 RGS10 SEC63
SHB SINHCAF SMNDC1 SYNRG TAF6 TNIP1 UBE3C WASHC3 ZNF148 ZNF232
